Organism: Homo sapiens
Source: Harmonizome dataset CM4AI KOLF21J CRISPRi Gene Perturbation Atlas
Set type: gene perturbation
Association: gene-gene perturbation associations by differential expression of gene A following perturbation of gene B
Measurement: gene expression by RNA-seq

Increased expression (489):
PARS2, PLCE1, SBNO2, CYP27C1, AP4B1, TMEM175, SLCO4A1, NPAS3, E4F1, HEYL, NR4A1, LRRC9, ISY1, AP1G2, TNFAIP8L2-SCNM1, IFFO2, CCDC81, GNG2, TNFRSF10C, IFI27L2, NAA30, ADA, MMP15, A2ML1, CIDEB,
ZBBX, PHLDB3, CCDC180, EYS, METTL22, ABHD13, SLC35A1, AHR, KIF6, TUBA4B, IKZF3, CCDC85A, EDC4, FRZB, FBXO15, WDR17, FSCN3, BAIAP2, ADAM15, C14orf93, CDKN1A, ADCY10, CRTC2, SUSD6, PRKG2,
GAL3ST4, INTS15, CFLAR, SPMIP11, AIFM2, H3C1, SMIM3, E2F8, ZNF19, NOTCH2NLA, KCNC3, AGMAT, IGFL4, MOCS1, KNDC1, NIPSNAP3B, LRRTM1, PLEKHG4, ARHGEF12, ZNF287, ALOX12, SEMA6D, MYO7A, FMNL1, SLC5A2,
C1orf53, KIRREL2, NECAB3, ADAMTS5, ZNF282, JAG2, SKIDA1, VWA5B1, JOSD2, INHBC, DUS3L, AGTR1, SEMA6C, FGF22, MYRFL, YWHAZ, LRRC37A, SFXN2, HLA-DPB1, ZNF324, EFNA1, NFAM1, XCL1, MRM1, TCL1B,
MYOM1, VAMP5, VAMP1, PSTPIP2, TMEM79, ZNF555, PLSCR4, SFTPD, CA9, CA2, TRIM72, PRMT2IP, ZNF234, ABCF3, AIFM3, SOX10, PDLIM4, CDNF, TMEM240, NDST4, GFRA1, DACH1, CTHRC1, PRMT8, DCDC1,
SERPINE1, IRAK1, KCNB1, TEC, MSS51, NUP210L, ZNF800, TMEM191C, PTAFR, DUSP19, PDZD7, USF1, CASP8, HAVCR2, F8, SEMA4A, ZNF227, OTUD1, MGAT4D, SPRY3, CLDN11, C1orf74, YPEL5, PDE4C, ACAP3,
CASZ1, PKD2L1, NOMO2, VSIG1, CD72, BCO2, CYP39A1, SERAC1, IFIT1, EMILIN2, MASP2, IGSF22, ANO8, ESS2, NAXD, SEPTIN3, DEUP1, INSYN2B, CCDC192, SPDYE10, H2AC16, H4C6, H4C11, NPIPA6, IL6ST-DT,
PGCKA1, TAFA1, ATP5MGL, STPG4, PWWP3B, SMIM36, H2BC12, DNAAF11, MINAR1, HJV, CFAP77, CARMIL3, METTL27, PLPPR2, SPMIP4, MBNL3, PRB4, IFIT3, ZFP28, LTBP2, MLPH, SLC25A14, IRF9, AGA, PRRG4,
CTH, LCMT2, RBBP9, AKR1E2, TSSK3, PIGO, FSIP2, DNAJC4, DZANK1, MAP3K6, RAET1G, ST8SIA3, PTPRR, DNAI1, CD48, C3orf80, GAS1, SPDYE17, CACNG4, TACR1, ST3GAL5, CP, CASKIN1, PNPLA7, PNPLA6,
HCFC2, MYO18B, MYT1, PLEKHD1, C1QTNF3, CLGN, CKM, LRRC8C, NR1I2, TMEM236, TMCO6, MEX3B, ZNF773, A2M, SEMA3D, MROH5, P2RX5, CLEC4C, NPHS1, ABTB1, MIEF2, ZSCAN16, JAK3, ZNF543, DNAJC14,
SMIM24, CCDC74B, CBX7, TRIM55, SCARF2, NFATC4, SEC14L6, ALOXE3, RASGRP4, GEM, PCDHGA6, PCDHGA5, C2CD4D, SNAPC2, RSPH10B2, EFCAB9, NCR3LG1, SKAP1, STK11IP, DOC2B, GNG3, SMYD2, ZNF471, SULT2B1, PDCD1,
ZNF674, ACBD4, RPA4, EDA2R, DNAH10, ZC3H10, RAB40A, SMKR1, SYPL2, AVPI1, EFHC1, CCDC152, TMCC2, PRSS54, RAB33B, CLUL1, DHRS13, SLC25A35, RIMKLA, MYLK3, DCC, TCAP, CKMT1A, NT5C1B, SCD5,
SLC35F4, KCNA3, COBLL1, ADRA2C, TTC22, SDR42E1, BOK, CNRIP1, TMC5, PYY, ATP7A, PCDHAC1, PEX11G, TMEM169, MESP2, HLA-DOA, CFD, LRRC19, CHRNA3, RELA, IGF1, TTC16, DNASE1L1, FBXO43, CFAP69,
IGSF6, MARS2, CRHBP, INPP1, NTN1, DYNLT3, GDPD4, SCUBE1, RUSC1, ZC3H12A, MLXIPL, RNF123, PRSS53, SPEG, CD36, LKAAEAR1, KHK, TFCP2L1, NRG1, MAP4K1, SNX15, PHEX, MYO1F, GALC, WDR24,
KIF19, EPPK1, NECAP1, GATM, ANGPTL7, IFITM10, RBP7, RHOU, IL2RA, SLC43A2, KLHDC8B, PRDM11, BMP2, GPRIN3, ZNF878, C1R, ABCA1, DCLRE1B, PNOC, LOC102724877, RASIP1, TECTA, RTEL1, PCDHGA11, RUMY1,
RALB, KMO, SYTL4, REEP6, TIMP4, SLITRK5, FITM2, OR2H2, FGF14, SMG9, RBKS, NAT16, CRIP1, CHRM5, C5AR2, NPAS1, KCNJ13, MX1, FBLL1, ACKR4, ADRA1B, SERPINF1, KCNJ10, CCDC167, CYP2J2,
TOR2A, TXNRD1, SYNE2, MTHFD2L, CILK1, ADO, MOV10, ST7, SULT4A1, CHCHD4, TMEM38A, NETO2, RAB5B, SKIL, ARHGAP28, C21orf91, ACD, C6orf136, UQCC6, NAT9, CAMK2G, ANKRD11, SLC38A1, B3GALT1, DCBLD2,
SENP3, CCDC9, MKS1, SLC29A3, CBL, RLN2, DNAI4, GALT, MAP2K5-DT, SOWAHC, PBK, ZNF33A, SHROOM3, EZH1, YIPF1, ESRP1, SFXN1, LARP1, TOPORS, RRP9, TMEM65, POLR2B, SMC1A, SH3GL3, MRPS18B,
CFAP20DC, ZBTB20, BEND7, HIF1A, KAT5, TNFAIP2, THRA, FST, TACO1, BAG6, CLVS1, EMC7, PPP2R2C, PRSS8, TICRR, ZNF263, NRCAM, IER5, CELF2, ZNF519, PEPD, STK3, ELOA, MAT2B, URB1,
IL4R, PAPOLA, LRSAM1, SPOCK1, POLR3A, PANK1, MTAP, ARHGAP23, SLC25A26, ERCC5, ZNF281, HELLS, SEMA3A, PGRMC1

Decreased expression (252):
TSTD2 AP4S1 NAB1 TMEM44 DRAXIN PJA1 ZNF749 KIF2C FREM3 SNX7 GPATCH1 KBTBD6 RGS14 ZNF41 NIPAL3 ZSCAN26 RBM4B NUDT7 PRR3 GLIS3 MBOAT1 ATP6V0E2 WFDC10B CRYM PURG
FRMD3 MMP2 TSACC SLC22A5 FAM120B ZNF585B RNH1 SNIP1 PPIL1 MAGEF1 BCL2L2 FOXB1 UBALD1 SEMA4G MORN1 RNF8 TMLHE FOXRED2 GM2A TRIM9 TMEM218 GPANK1 TFAP4 TLCD4 ASXL3
SLC35B3 POGLUT2 POFUT4 C9orf40 SOCS5 STK36 RASGRP2 ZNF155 AP3M1 P2RX4 FASTKD3 NEURL4 NMNAT1 TYSND1 UFC1 SLAIN2 TMEM39A DNAJC16 DPY19L4 ZFP82 CCDC50 DPM2 ATAD1 EIF3E GBA2
REV3L SLC4A8 SSNA1 PIGL POLR2J3 MAPRE2 RNF214 TCEAL5 DGLUCY TMEM18 SCML2 ZNF100 NUBP2 PSMB3 ZYX COA1 TECR RPL22L1 RAD54L CMBL GPSM2 CIZ1 C20orf96 DCLRE1C ENTREP3
PXK IFT27 SIK2 HRAS PPIL2 ZNF621 TXLNA DLL3 IKBKG PPP2CB URM1 DST ZNF286A GSE1 ABCD3 BEX4 KLHL18 RPUSD3 FSBP SCARB1 QTGAL FKBP5 TBP ERLIN2 CRIPT
OSBPL2 KIF5C SEC24B CDC37 TMEM106C ZNF410 FAM228B RPP25 GPR156 ZNF10 EEIG1 JOSD1 FBXL4 KCNH7 COL5A1 ESRRG CYP4V2 LINGO1 OSTM1 TMEM125 PTBP2 SGPL1 NR6A1 MTERF4 STARD3NL
SACK1D KANSL3 RPF1 DNAH11 HP1BP3 PDCD5 PTCD3 BANF1 TPM3 DNAJC8 BID ZNF565 UBE2D2 AFG3L2 THOC2 DSP SLC6A8 ZNF808 PHC1 ABHD5 FAM221A LDLRAP1 MED30 KCNK5 PIM3
NNT RIMS3 DYSF RNF175 POLI STON1 DHRS12 RIC8A CACNA1E EFEMP1 CAPN12 SERTAD3 CUTA DNAJC19 ATP5PB ADGRA3 TBCK ZNF593 ANAPC11 RPL38 MYO9B ATR EIPR1 PHACTR1 IRF2BP2
CTSL C8orf88 IFT54 NCOA2 ARB2A CABLES1 TMED4 SLC38A7 SIRAL2 DOP1A SKIC8 FABP3 HUS1 CPT1C XYLT2 CENPL CDK5RAP3 HS3ST3B1 ZBTB43 NHERF2 POLR3C TRAFD1 GNB1L OSBPL8 UBLCP1
PRPF19 TNNT2 MAGEH1 RALYL TMEM35B SLC66A2 FAAP100 TRIM36 H2AC14 KCNK12 UQCC4 MCOLN2 CD83 SH3BP5L ZNF337 BCKDHA COMMD5 FNIP2 ZFP62 SLC10A7 CNTN4 SUSD1 GFM2 BRD3 RDH14
TNRC6B SNRPG

Gene set: POLR2D
polymerase (RNA) II (DNA directed) polypeptide D. This gene encodes the fourth largest subunit of RNA polymerase II, the polymerase responsible for synthesizing messenger RNA in eukaryotes. In yeast, this polymerase subunit is associated with the polymerase under suboptimal growth conditions and may have a stress protective role. A sequence for a ribosomal pseudogene is contained within the 3' untranslated region of the transcript from this gene. [provided by RefSeq, Jul 2008] (NCBI Entrez Gene Database, 5433)
